# BRD-K90382497_GW 843682X_VCAP_24.0_h_10.0_um

Organism: Homo sapiens
Source: Harmonizome dataset LINCS L1000 CMAP Signatures of Differentially Expressed Genes for Small Molecules
Set type: small molecule perturbation
Association: gene-small molecule associations by differential expression of gene following small molecule perturbation
Measurement: gene expression by L1000 assay

Increased expression (67):
S100P CTSC STX1A KIF14 ST3GAL5 CADM1 FGFR3 MKI67 FOXM1 AKR1B10 MARCKS HMMR TPX2 CD36 PRC1 FABP5 DLGAP5 CDKN2C ASPM TTK PROM1 SEMA3C NGRN KIF4A SRC
PGC RAB15 SPINK1 KIF20A CRISP3 IGFBP4 CENPA NEK2 RPL38 HPGD SCD CHEK2 CEACAM6 CCNA2 RPS11 TOP2A KYNU VAMP8 RARRES1 SATB2 DKK1 ELF5 GTSE1 HSPA1A STMN1
CCNF PLK1 TPBG RHOBTB3 FGF13 CHI3L2 AGR2 AURKA ATF4 KLF4 1060P11.3 KIF2C CENPE DDX42 NUSAP1 CDKN3 BUB1

Decreased expression (39):
ALDH3A2, BCAM, CALB1, CALML3, CFI, CORO1A, CTBP2, EFNA1, EXT1, F12, FHL1, GSTT1, HES1, ID4, IFITM3, IL2RG, INHBA, KLK10, KLK11, LGALS3BP, MCM3, MMP2, MSLN, MYC, NREP,
PCP4, PLOD3, POSTN, RARRES2, RETREG1, RNF144A, SDC1, SPARC, SPON1, SPRY1, SULF1, TFAP2A, TIMP1, WLS
